BRD-K19220233_-666_MCF7_24.0_h_10.0_um
Homo sapiens, Harmonizome dataset LINCS L1000 CMAP Signatures of Differentially Expressed Genes for Small Molecules

Set type: small molecule perturbation
Association: gene-small molecule associations by differential expression of gene following small molecule perturbation
Measurement: gene expression by L1000 assay

Increased expression (101):
KCNJ2, EPB41L3, MT1X, CPE, TSPAN12, ITGA4, RUBCNL, RAPGEF4, BLNK, BGN, FN1, INA, ARL4C, CHI3L1, CPB1, HLA-DQA1, KCNK3, MEIS2, COL6A1, IGFBP5, GAGE3, NCAM1, DPYSL3, ID1, FHL1,
TFPI2, FST, MAOA, SV2A, STC1, CDH13, PEG3, CCN2, RGCC, SHC1, COL4A6, IGFBP7, CADM1, EPAS1, PCK1, TBX3, ID4, PEA15, ST18, MT1G, COL4A5, CTSZ, CCN1, LMO3, THY1,
GPNMB, CALD1, CLEC2B, PLVAP, GBP1, SOCS2, KCNMA1, ECM1, GPR37, DEPP1, PDE8B, MT1E, PCSK1, EIF5A, NPTX2, FABP1, BEX4, SFRP1, COL5A2, TMEM158, SERPINA1, RNF128, TIMP3, TRHDE, A2M,
CAV1, NELL2, NIBAN1, NID1, COL1A2, ANXA1, CEP70, DKK3, COLEC12, 1060P11.3, CNN3, PEG10, MME, ABCA1, SULF1, MDFIC, MAN2A1, RGS5, RCBTB2, CKB, CDC42BPA, GPR161, MT1F, TSPAN7, FLT1,
IFI16

Decreased expression (132):
- ABCF3 (ATP binding cassette subfamily F member 3)
- AGR2 (anterior gradient 2, protein disulphide isomerase family member)
- AKR1C3 (aldo-keto reductase family 1 member C3)
- AMD1 (adenosylmethionine decarboxylase 1)
- APPBP2 (amyloid beta precursor protein binding protein 2)
- ARFIP2 (ARF interacting protein 2)
- ARMCX6 (armadillo repeat containing X-linked 6)
- ARPP19 (cAMP regulated phosphoprotein 19)
- AURKA (aurora kinase A)
- B3GNT1
- BAMBI (BMP and activin membrane bound inhibitor)
- BCAS3 (BCAS3 microtubule associated cell migration factor)
- BIRC5 (baculoviral IAP repeat containing 5)
- BST2 (bone marrow stromal cell antigen 2)
- BTBD3 (BTB domain containing 3)
- C2CD5 (C2 calcium dependent domain containing 5)
- CA12 (carbonic anhydrase 12)
- CALML5 (calmodulin like 5)
- CCNA2 (cyclin A2)
- CD164 (CD164 molecule)
- CD58 (CD58 molecule)
- CD59 (CD59 molecule (CD59 blood group))
- CDC123 (cell division cycle 123)
- CDK6 (cyclin dependent kinase 6)
- CDKN1B (cyclin dependent kinase inhibitor 1B)
- CDKN3 (cyclin dependent kinase inhibitor 3)
- CGRRF1 (cell growth regulator with ring finger domain 1)
- CHSY1 (chondroitin sulfate synthase 1)
- CKS2 (CDC28 protein kinase regulatory subunit 2)
- CNOT7 (CCR4-NOT transcription complex subunit 7)
- COIL (coilin)
- COMMD3 (COMM domain containing 3)
- CXCL14 (C-X-C motif chemokine ligand 14)
- CYP1B1 (cytochrome P450 family 1 subfamily B member 1)
- DBF4 (DBF4-CDC7 kinase regulatory subunit)
- DCPH1 (damage control phosphatase 1)
- DDX39A (DExD-box helicase 39A)
- DLGAP5 (DLG associated protein 5)
- ERBB2 (erb-b2 receptor tyrosine kinase 2)
- EZH2 (enhancer of zeste 2 polycomb repressive complex 2 subunit)
- FASTKD5 (FASTK mitochondrial RNA regulator 5)
- FXYD3 (FXYD domain containing ion transport regulator 3)
- GABPB1 (GA binding protein transcription factor subunit beta 1)
- GCH1 (GTP cyclohydrolase 1)
- GDI2 (GDP dissociation inhibitor 2)
- GLOD4 (glyoxalase domain containing 4)
- GRWD1 (glutamate rich WD repeat containing 1)
- GTPBP8 (GTP binding protein 8)
- HOXC6 (homeobox C6)
- HSPA14 (heat shock protein family A (Hsp70) member 14)
- IDI1 (isopentenyl-diphosphate delta isomerase 1)
- IGF1R (insulin like growth factor 1 receptor)
- IGFBP4 (insulin like growth factor binding protein 4)
- IMP3 (IMP U3 small nucleolar ribonucleoprotein 3)
- JPT1 (Jupiter microtubule associated homolog 1)
- KANSL2 (KAT8 regulatory NSL complex subunit 2)
- KRT10 (keratin 10)
- KRT14 (keratin 14)
- KRT7 (keratin 7)
- KYNU (kynureninase)
- LTF (lactotransferrin)
- LXN (latexin)
- LYSET (lysosomal enzyme trafficking factor)
- MAPK6 (mitogen-activated protein kinase 6)
- MARCKSL1 (MARCKS like 1)
- MGAT2 (alpha-1,6-mannosyl-glycoprotein 2-beta-N-acetylglucosaminyltransferase)
- MRPS30 (mitochondrial ribosomal protein S30)
- MYB (MYB proto-oncogene, transcription factor)
- MYBPC1 (myosin binding protein C1)
- NMD3 (NMD3 ribosome export adaptor)
- NOP56 (NOP56 ribonucleoprotein)
- NQO1 (NAD(P)H quinone dehydrogenase 1)
- NR2F2 (nuclear receptor subfamily 2 group F member 2)
- NRIP1 (nuclear receptor interacting protein 1)
- NUP62 (nucleoporin 62)
- NUP98 (nucleoporin 98 and 96 precursor)
- NXT1 (nuclear transport factor 2 like export factor 1)
- OPN3 (opsin 3)
- PARP2 (poly(ADP-ribose) polymerase 2)
- PBK (PDZ binding kinase)
- PCNA (proliferating cell nuclear antigen)
- PIGC (phosphatidylinositol glycan anchor biosynthesis class C)
- PLK1 (polo like kinase 1)
- PMP22 (peripheral myelin protein 22)
- PNP (purine nucleoside phosphorylase)
- POLE2 (DNA polymerase epsilon 2, accessory subunit)
- PPM1D (protein phosphatase, Mg2+/Mn2+ dependent 1D)
- PRPF4 (pre-mRNA splicing tri-snRNP complex factor PRPF4)
- PRSS23 (serine protease 23)
- PTGES (prostaglandin E synthase)
- RAE1 (ribonucleic acid export 1)
- RET (ret proto-oncogene)
- RFK (riboflavin kinase)
- RNMT (RNA guanine-7 methyltransferase)
- RPL36AL (ribosomal protein L36a like)
- RPP25 (ribonuclease P/MRP subunit p25)
- RPP38 (ribonuclease P/MRP subunit p38)
- S100P (S100 calcium binding protein P)
- SCAND1 (SCAN domain containing 1)
- SEPHS1 (selenophosphate synthetase 1)
- SF3B5 (splicing factor 3b subunit 5)
- SFN (stratifin)
- SHLD2 (shieldin complex subunit 2)
- SOX4 (SRY-box transcription factor 4)
- SPDEF (SAM pointed domain containing ETS transcription factor)
- SRPRB (SRP receptor subunit beta)
- SUCO (SUN domain containing ossification factor)
- SUV39H1 (SUV39H1 histone lysine methyltransferase)
- TACSTD2 (tumor associated calcium signal transducer 2)
- TBP (TATA-box binding protein)
- TCN1 (transcobalamin 1)
- TFB2M (transcription factor B2, mitochondrial)
- TFF1 (trefoil factor 1)
- TIMM9 (translocase of inner mitochondrial membrane 9)
- TM4SF1 (transmembrane 4 L six family member 1)
- TMEM11 (transmembrane protein 11)
- TNFRSF10B (TNF receptor superfamily member 10b)
- TNPO1 (transportin 1)
- TOB1 (transducer of ERBB2, 1)
- TPD52L1 (TPD52 like 1)
- TRAPPC3 (trafficking protein particle complex subunit 3)
- TRIAP1 (TP53 regulated inhibitor of apoptosis 1)
- TRIM16 (tripartite motif containing 16)
- TSKU (tsukushi, small leucine rich proteoglycan)
- TSPYL5 (TSPY like 5)
- TXLNA (taxilin alpha)
- TXNDC9 (thioredoxin domain containing 9)
- UBE2C (ubiquitin conjugating enzyme E2 C)
- VCPKMT (valosin containing protein lysine methyltransferase)
- VEZF1 (vascular endothelial zinc finger 1)
- XBP1 (X-box binding protein 1)
- YTHDF2 (YTH N6-methyladenosine RNA binding protein F2)
